CPC014 HT29 6H-BRD-K38615104-10.0
Homo sapiens, Enrichr library LINCS L1000 Chem Pert

Set type: genes differentially expressed after treatment with a drug or compound
Resource: https://clue.io/

Up-regulated or higher (44):
- ADA (adenosine deaminase)
- DOCK6 (dedicator of cytokinesis 6)
- UCP3 (uncoupling protein 3)
- IFNGR1 (interferon gamma receptor 1)
- PATJ (PATJ crumbs cell polarity complex component)
- KIF1C (kinesin family member 1C)
- APOBEC3B (apolipoprotein B mRNA editing enzyme catalytic subunit 3B)
- ZKSCAN4 (zinc finger with KRAB and SCAN domains 4)
- APOBEC3A (apolipoprotein B mRNA editing enzyme catalytic subunit 3A)
- SRCAP (Snf2 related CREBBP activator protein)
- F3 (coagulation factor III, tissue factor)
- DTX2 (deltex E3 ubiquitin ligase 2)
- DTNA (dystrobrevin alpha)
- CEP72 (centrosomal protein 72)
- NPM1 (nucleophosmin 1)
- ID4 (inhibitor of DNA binding 4)
- COCH (cochlin)
- HSPA1L (heat shock protein family A (Hsp70) member 1 like)
- KCNQ2 (potassium voltage-gated channel subfamily Q member 2)
- GRK6 (G protein-coupled receptor kinase 6)
- DCAF11 (DDB1 and CUL4 associated factor 11)
- INF2 (inverted formin 2)
- NCAM1 (neural cell adhesion molecule 1)
- KCTD7 (potassium channel tetramerization domain containing 7)
- PRPSAP2 (phosphoribosyl pyrophosphate synthetase associated protein 2)
- IFNW1 (interferon omega 1)
- NOTCH2 (notch receptor 2)
- KCNA3 (potassium voltage-gated channel subfamily A member 3)
- NEMP1 (nuclear envelope integral membrane protein 1)
- DMWD (DM1 locus, WD repeat containing)
- IER3IP1 (immediate early response 3 interacting protein 1)
- B9D2 (B9 domain containing 2)
- HAVCR1 (hepatitis A virus cellular receptor 1)
- IGF2R (insulin like growth factor 2 receptor)
- CAPN9 (calpain 9)
- CYP1A2 (cytochrome P450 family 1 subfamily A member 2)
- APOA1 (apolipoprotein A1)
- DPT (dermatopontin)
- NOX4 (NADPH oxidase 4)
- MS4A12 (membrane spanning 4-domains A12)
- TSSK2 (testis specific serine kinase 2)
- IGFALS (insulin like growth factor binding protein acid labile subunit)
- NPAS1 (neuronal PAS domain protein 1)
- LEPR (leptin receptor)

Down-regulated or lower (159):
ABCA5, ABCA6, ABCD2, ABCF1, ACAT1, ADAM10, ADAMTSL4, ADCY10, ADH7, AGRP, AICDA, AKR1C1, ALOX12, ALX4, AMACR, AMDHD2, ANGPTL2, ANK1, ANKRD55, AP1M2, APPBP2, AQP1, ARHGAP25, ARHGAP28, ARHGAP32,
ARID5B, ARL1, ASB1, ATG9A, ATP6V1C1, ATP6V1D, ATP8B4, AUP1, AURKA, BAD, BHLHE40, BIN3-IT1, BTC, C2, CA12, CA4, CAMK1G, CARMIL1, CBR3, CCHCR1, CCL5, CCN2, CCNT2, CCT8, CD84,
CD86, CDC7, CDKL5, CENPC, CHI3L1, CHIC2, CHTOP, COL8A1, COL9A2, COPZ2, COQ8A, CPD, CREB3L1, CREBBP, CROCC, CTF1, CTRL, CYP27B1, DAXX, DEGS1, DHRS2, DNALI1, DPF2, DPP6, DSCR4,
EDA, EED, EGFR, EHMT1, EIF4A1, EML3, ESR1, ESS2, EXOC3, FAM149A, FASN, FFAR3, FGFR2, FKBP4, FLNB, GABRE, GJB1, GNA12, GNG11, GOSR2, GPX7, GRB10, GYS1, HAND2, HDAC6,
HEBP1, HFE, HHEX, HIKESHI, HLF, HLTF, HMG20B, HROB, HS3ST1, HSPH1, IFNA2, IGL, INPP1, JADE2, JMJD6, LIPA, MELK, METRN, MNAT1, NNT, OXCT1, P4HTM, PAX8, PCM1, PHGDH,
PLAAT1, PLCB3, PLSCR3, PPAT, PRR15L, PSMC6, PSMD2, PSME2, PTGS1, PTK2B, PVRIG, RALA, RFX5, RHOV, RPN1, SESN1, SGCB, SH3BP5, SIRT5, SKIC2, SLC25A14, SMNDC1, SORBS3, SOX11, STAT5B,
SYPL1, TIMP2, TMCO1, TSR3, TWF2, ZNF586, ZPBP, ZSCAN12, ZSCAN16
